4-Hydroxytamoxifen 449459 human GSE26298 sample 3240
Homo sapiens, Enrichr library Drug Perturbations from GEO

Study: GSE26298
Set type: genes differentially expressed after treatment with a drug or compound
Resource: http://www.ncbi.nlm.nih.gov/geo/

Up-regulated or higher (350):
WDR83OS FUCA2 DPM1 TMBIM4 RBBP7 SLC25A6 ARPC3 NDUFA13 EVL ERP29 HLA-DRB1 CD63 SLC35B1 SCP2 CENPW PRDX5 RPL3 RTRAF COXFA4 CKS2 RPS19 NHERF1 NORAD LINC01588 GFRA1
MDH2 NDUFB9 MRPL3 SNHG19 HINT1 RPS26 SF3B5 UQCRB MARCKSL1 RPL36A SUB1 RPS5 COX16 OLA1 IFIT1 RPL14 ADGRG1 MZT2A UQCR11 SNRPD3 OST4 SHISA2 TM7SF2 NPC2 AP2S1
RPL13A NPM1 DYNLT3 TMED10 MRPS24 PGK1 TMEM64 TFPI2 PRDX6 PRXL2A IER3 PPP1CC PRDX4 RABAC1 TMEM147 POLR2L LAPTM4B EMC4 HSPB1 NME1 MRPL14 PRELID1 TXN TMEM205 AHSA1
H2AZ1 RPS27 NEDD8 PPIB LASP1 FKBP11 RPL4 RPP21 PLOD2 SNRPF SRSF11 POLR1D POLR2I MORF4 CTSV GAS5 SNHG32 SSR2 SEM1 RPL17 CYB561 MAGED2 ATP6V1F HSPA1A TPD52L1
UBA52 RPS16 HIF1A AGR3 KPNA2 RPL13 HLA-DRB5 NBPF11 NBPF9 DSTN C14orf119 CDK4 SEC61B RAB25 RPL27A AGR2 FIS1 FAU NDUFA12 MICOS10 ISCU TUBB TXNIP PTRH2 MYL12A
CUTA COX6B1 SMIM26 JTB FUNDC2 NOP58 HMGN3 GET1 RPL18 BNIP3 MYC RPL31 PFN1 APEX1 ATP5PD HMGN2 RPS13 RASGRP1 MCEE COX5A TCEAL4 RAB5IF SLC38A1 C19orf33 RPL21
RPL24 FAM50A NBPF10 ATP5MC3 OCIAD2 TMED9 PSMA4 COX6A1 COX7A2 PODXL ERH IFITM2 CXXC5 ATOX1 RPS25 LGALS1 RPLP1 TMA7 PSMB3 C6orf141 GPD1L EMC2 RPS18 EBPL CCNB1IP1
TMEM14B NDUFA1 ABRACL ABAT TMEM208 RPS27A UQCRQ LDHA NAA20 TRMT112 RAN ARPC1A CYC1 MRPL33 SNRPD2 MIF FBL CHCHD1 UQCR10 LAMTOR5 RPL29 HSPE1 TBCB SLC6A14 COX8A
TPM1 ISOC1 UQCRH MICA RPS14P3 TKT MGST1 PKIB ATP5MC1 RPLP0P6 PFDN5 DDR1 RPL11 NPTN CHCHD2 RPS15 APRT PRR11 EEF1G GGCT RNASEK RPL6 ATP5MJ SNRPB ATP5F1E
RPSA RPS29 RPL22 SLIRP ATP5ME PDCD10 OSTC RPL36 COX7B ATP5MG LAPTM4A FTL RPL19 GAPDH ECI1 CA2 NME3 PGRMC1 NAP1L1 CTSL CIAO2A ATP5PF AP1S1 LINC00052 SULF2
TOMM6 RPL36AL KRT19 RPL35 NUCB2 PTTG1 TOMM7 MTCH1 PCLAF PFDN4 ATP5MK RPS11 POLR2J DAD1 RAP2C TMEM167A KARS1 RPS6 PDIA6 EPB41L4A-AS1 SEC31B SNHG8 MYDGF DDIT4 ZNG1A
ATP5MF GABARAP ANXA9 RPL26 DBI NDUFS5 KCNK6 DLG5 TSPAN13 S100A10 ATRAID RPL27 MLPH PLP2 PRDX2 SEC61G DDX5 HES1 PHB2 ATP5F1B HSPA1B HSD17B10 NEAT1 UQCRFS1 PTGES3
SNORD104 LTAP1 BLVRB SLC38A6 YWHAQ STARD10 RPS3 TMEM258 LAMTOR4 NDUFB1 NDUFB4 TMEM14A ARMCX6 ATP5F1C COX5B NDUFS3 RPS20 COX7C NOP10 RPS9 MT-ND3 COX7A2L ZWINT DNAJB11 CLIC3
TPRKB UXT MRPL53 EIF3K DYNLL1 NBPF15 MRPL36 NHP2 TBCA NDUFAB1 KRTCAP2 VKORC1 MORF4L2 NME1-NME2 RPL12 SPCS2P4 RPL13AP6 CA12 MRPS21 GPX4 AMZ2 GCSHP5 EIF3E SNRPB2 MAGED1

Down-regulated or lower (250):
AARS1 ABCC3 ACSL3 ACTG1 ADAR AHCYL1 AKR1C3 ALDH1A3 ANP32B APPBP2 AQP3 ATIC ATOSA ATP1B1 ATP5PB ATP6AP1 B2M BAG1 BAMBI BASP1 BCAS2 BCAS3 BEX3 BPIFA1 BPIFA4P
BPIFB1 BZW2 CAB39 CAP1 CCND1 CD24 CD47 CD55 CD9 CDH1 CDKN2B CDYL CEACAM6 CEBPD CFB CFL1 CLTC COX6C CRABP2 CSDE1 CSTA CSTB CTBP2 CYP1B1 DDX47
DEK DHRS3 DKK1 DSP DUSP4 ECHS1 EEF1A1 EEF1A1P9 EEIG2 EFNA1 EIF3H EIF5 ELF3 ELOVL7 ENO1 EPAS1 EPCAM EPS8 ERMP1 ETFA FAM220A FBP1 FTH1 FTH1P5 FTSJ3
GABBR2 GARS1 GATA3 GNAS GOLPH3 GPRC5A GRB2 GSTM3 GTF2IP1 H3P6 HADHB HEATR6 HILPDA HLA-A HLA-B HLA-C HNRNPA0 HNRNPA1P10 HSP90AA1 HSP90AB1 HSPA8 HSPH1 ID1 ID3 IER5
IFI27 IFI6 IFITM3 IFNGR1 IGFBP2 IGFBP3 IGFBP5 ISG15 ITGAV ITGB6 JUP KDM5B KLF4 KPNB1 KRT18 KRT8 KRT80 KYNU LAP3 LCN2 LGALS3 LGALS3BP LITAF LOC100506847 LUZP6
LXN MAL2 MALAT1 MAPK6 MARCKS MIR21 MRFAP1 MT-ATP6 MT-CO1 MT-CO2 MT-ND2 MT-ND4 MYL12B MYL6 MYO1B MYO6 MYOF NACA4P NCOA3 NEDD9 NET1 NFKBIA NFKBIZ NMD3 NQO1
NTN4 NUCKS1 P4HB PABPC1 PABPC3 PAPSS2 PDLIM1 PGAM1 PHACTR2 PIEZO1 PLXNB2 PMEPA1 PPM1G PPP3CA PRAG1 PRDX1 PRICKLE2 PRKAR1A PRPF8 PSAP PSMA6 PSMC1 PSMC6 PSME2 PTP4A2
PTTG1IP RAB6A RAB9A RAC1 RACK1 RAD23B RASEF REEP5 RND1 RND3 ROBO1 RPL30 RPL34 RPL37A RPL39 RPL41 RPL7L1 RPLP0 RPS23 RPS4X RPS6KB1 RPS8 S100A16 S100A8 S100A9
S100P S1PR3 SAT1 SBDS SCCPDH SCRIB SCRN1 SDC4 SDCBP SERPINA3 SET SLC12A2 SLC2A6 SLC31A2 SLC35A1 SLC39A6 SNRPE SOX4 STAU1 TAX1BP3 TCF25 TFAP2C TFF1 TFF3 TGFBI
TIMP3 TLE1 TMSB4X TNFRSF21 TOB1 TOP1 TOP2B TPT1 TRIM16 TRIM37 TTC3 TUBA1B UBC UBE4A UNG VAMP8 WAC-AS1 WFDC21P WWP1 YWHAB YWHAZ ZFAS1 ZFP36L1 ZFP36L2 ZG16B
